# CPC013 HT29 6H-BRD-A81530502-10.0

Organism: Homo sapiens
Source: Enrichr library LINCS L1000 Chem Pert
Set type: genes differentially expressed after treatment with a drug or compound
Resource: https://clue.io/

Up-regulated or higher (16):
- HLF (HLF transcription factor, PAR bZIP family member)
- FLJ42627 (uncharacterized LOC645644)
- ASMTL (acetylserotonin O-methyltransferase like)
- SH3BP5 (SH3 domain binding protein 5)
- TCF12 (transcription factor 12)
- UTP14A (UTP14A small subunit processome component)
- CDC40 (cell division cycle 40)
- ADH5 (alcohol dehydrogenase 5 (class III), chi polypeptide)
- APC2 (APC regulator of Wnt signaling pathway 2)
- ARHGEF3 (Rho guanine nucleotide exchange factor 3)
- ABLIM1 (actin binding LIM protein 1)
- HOMER2 (homer scaffold protein 2)
- TLCD3A (TLC domain containing 3A)
- FAM149B1 (family with sequence similarity 149 member B1)
- FZD1 (frizzled class receptor 1)
- ANO10 (anoctamin 10)

Down-regulated or lower (5):
NTRK2, CHIC2, CASP6, PGAM1, DPM3
